Set: MRGPRX4 knockdown 96h MCF7
Species: Homo sapiens
Database: Enrichr library L1000 Kinase and GPCR Perturbations
Set type: genes differentially expressed after knockdown, knockout, mutation or overexpression of the named gene
Resource: https://clue.io/

Up-regulated or higher (299):
AAK1 ACTR3B ADAM12 AIRE ALPK1 ALX1 ALX3 ALX4 ANKZF1 APOC3 APOO ARL6IP4 ARMC8 ARSF ART1 ATP6V1E1 ATP6V1G1 ATPAF2 B9D2 BCL2L13 BEST1 BRF1 BTNL2 C11ORF48 C2orf42
C9ORF38 CASS4 CC2D2B CCDC90B CCSER2 CD2BP2 CDK6 CETN3 CFAP74 CHIA CHRM5 CHST4 CLIC4 CLUL1 COL4A3 COPS2 CSNK1A1 CSNK1G3 CTAGE9 CTIF CTNS CYBC1 CYFIP1 CYLD CYP11A1
CYP4F3 DAPK3 DDR1-DT DESI1 DLEC1 DLX6 DNAI1 DNAJC17 DNAL4 DNASE1 DOP1A DTNB DVL2 ECHDC3 EDA EFNA5 EFR3B EIF2B2 EIF2B5 EMX1 EOLA1 EOLA2 EPAS1 EPB41L5 EPHB4
EPS15 EPS8L3 EVL FAM106A FAM153A FAM30A FARP2 FGD1 FIS1 FKBP14 FLJ21369 FNDC11 FOXO3 FRS3 FURIN G6PC2 GADD45B GAL3ST1 GAS6 GBF1 GCN1 GFRA2 GFRA3 GGTLC2 GJA8
GJB4 GLO1 GLT8D2 GM2A GNL3L GPATCH8 GPR173 GPR37 GRK5 GUSBP3 HAND2 HEMK1 HFE HRC HSD17B14 HSPG2 HTATIP2 HTR1A HTR1B IDH3G IL15RA INE1 INSL3 INSL6 ISCA1
ITPKC JMJD6 KCNJ5 KDSR KIAA0930 KLF12 KRT32 KRT8 KRTAP5-8 KXD1 LCP2 LDAH LINC00260 LIPF LMNA LOC100130741 LOC100505870 LOC100506571 LOC647070 LOC729164 LRIT1 LRP2BP LSM4 LYVE1 MACF1
MAP7 MAPKBP1 MBTD1 MDM2 MDN1 MED12 MFAP3L MFN1 MRPL23 MRPL58 MTMR9 MTRF1L MVK NAT8B NCOR2 NCR2 NDUFAF3 NEU3 NFATC1 NOVA2 NPIPB3 NUBP2 NUP210 OGFOD1 OGFR
OLAH OR3A3 OR5I1 OTUD4 PABPN1 PAM PAM16 PARK7 PCDHA5 PDIA5 PEPD PHF2 PHF20 PLA2G7 PNISR POLR2B POLR2J4 POU2F1 PPID PPP1R15A PRKAG2 PRKCD PRMT8 PRPH2 PRY
PSG3 PSORS1C1 PTS PURA QRSL1 RAB20 RAB30 RACK1 RAD52 RBKS REPS1 RHPN1-AS1 RNF125 RPA4 RTL8C RTP4 RTRAF RUNDC3A RYR2 SAFB2 SAG SCAMP5 SCAND2P SCAPER SERPINC1
SETBP1 SGCA SH2D3A SH3GL3 SHANK2 SIRT3 SLC13A1 SLC22A14 SLC25A28 SLC25A3 SLC26A10P SLC27A2 SLC35D2 SLC45A2 SLC5A7 SLC8A2 SLCO1A2 SLTM SMIM8 SMPD3 SNRPA SNX29 SPANXC SPART SPG21
SQOR SRCAP SSX5 STIMATE STK25 SUGP1 TACO1 TAF10 TBC1D2B TBC1D8 TBX10 TCAF1 TECR TEP1 TFDP3 TGM5 THNSL2 TLR2 TM4SF20 TMEM212 TMEM87A TNC TNNI1 TOP6BL TOX4
TRAM1 TSC22D3 TUB UBR2 UNC93B1 USE1 USP19 VAC14 VAV3 VEGFD WASF3 WNT1 WRAP53 XRCC2 ZBTB22 ZBTB44 ZFP2 ZKSCAN1 ZNF136 ZNF268 ZNF331 ZNF335 ZNF510 ZNF8

Down-regulated or lower (300):
ABCB9 ABHD5 ACVR2A ADAMTSL2 ADCY6 ADRA1A AGAP2 AGXT ALKBH4 ANGPT2 ANGPT4 ANKRD26 ANKRD34C ANKRD36BP2 ANP32B AP4S1 APPBP2 ARFIP1 ARHGAP1 ARHGEF26 ATF2 ATF6B ATXN1 B3GALT1 BCAT2
BDH1 BPNT1 BTC BUB1 C2orf72 CAND1 CASP8 CATR1 CCDC121 CCDC28A CCDC47 CCR4 CDH10 CDK11A CDKL5 CEBPD CEP104 CFAP46 CHD2 CHST8 CKAP5 CLPP CNOT9 COL8A1 COMT
COPS8 CSK CTCF CYP2C8 DCAF15 DCAF17 DDX23 DELEC1 DEPDC5 DGKE DLK2 DMC1 DNAJC9 DPY19L1P1 DRD3 ECH1 EEF1G EIF5 ELAVL2 ENDOD1 ENTPD5 ESD ESM1 ETV2 EVI5
F13B FAU FBXO40 FCAR FLJ11292 FOSL1 FSHR GALR1 GASK1B GDF10 GGA1 GHSR GLRA1 GLRA3 GORASP1 GP2 GP5 GPATCH3 GPD2 GPR135 GPR25 GPR32 GRIA3 GRIN2B GRM5
GTF3C4 H2AC4 H2AZ2 H2BC11 H2BC17 H3C1 HCAR3 HKDC1 HMGCL HMGCS1 HMGN2 HNRNPA3P1 HRH4 HS2ST1 HSD17B1 HSDL2 HSPA8 IFNA5 IKZF4 INTS7 ISG20L2 ITGAE JAK3 KANK3 KBTBD4
KCMF1 KCNC4 KLK15 KRT19P2 KRT35 LAMTOR3 LATS1 LBR LILRA6 LINC00474 LINC00588 LOC100093698 LOC257152 LPA LUC7L MAGEB1 MAP3K7CL MAPKAPK5-AS1 MFAP3 MLLT11 MMRN1 MORC1 MRM1 MRPS34 MSH4
MTCH2 MTNR1B MTX2 MYCNOS MYO7B N4BP3 NAGPA NDUFC2 NME6 NPBWR2 NPPC NR1H2 NR2F6 NTSR1 NUCKS1 OBI1 OPRM1 OR1D2 OR2J2 OR2W1 ORAI2 OSBPL7 OVOL2 PABPC1 PACS1
PAK2 PARG PARP1 PBOV1 PCDHA2 PCDHA6 PCDHB11 PCDHB8 PCDHGB5 PDPR PDSS2 PHEX PIBF1 PKNOX1 PLA2R1 PLEKHB1 PLEKHM1 PLG PLK4 PMCHL1 PNLIPRP1 POFUT1 POLR2D POLR3F POU3F1
PPBPP2 PPP4R2 PRIM2 PRKAA2 PSMB8 PSMD1 PSPN PTGS2 PTPN1 PTPRJ PURG PXN RAD51B RAD51D RAD9A RBM12 RBM34 RFC2 RIOX2 RITA1 RPL6 RPLP1 RPS10 RPS13 RPS24
SAA4 SARDH SCN1A SEC14L1 SERPINA7 SETD1A SGSH SI SIGLEC8 SIKE1 SKIL SLC25A12 SLC25A30 SLC5A4 SMIM2 SNF8 SNRNP25 SNTB2 SOCS5 SORCS3 SOX30 SP2 SPHK2 SPOUT1 SPRED2
SPRY4 SYNC SYT1 TAAR2 TARDBP TAS2R16 TATDN2 TBCCD1 TCEAL2 TECTA TEX261 TGOLN2 TIMELESS TIMP4 TMEM109 TNFRSF11A TP53TG5 TPSD1 TRBV10-2 TRD TRMT44 TRMT5 TSN TSSK1B TTYH1
UBE3B UBR4 UBXN4 UQCRC1 VENTX VIPAS39 VN1R1 WASHC3 WDR62 YEATS4 YTHDC2 ZFP37 ZNF12 ZNF174 ZNF214 ZNF302 ZNF343 ZNF362 ZNF484 ZNF556 ZNF639 ZNF675 ZNF804A ZNHIT6 ZSCAN12
